rosiglitazone homo sapiens gpl96 gse7035 chdir
Homo sapiens, Enrichr library Drug Perturbations from GEO 2014

Study: GSE7035
Set type: genes differentially expressed after treatment with a drug or compound
Resource: http://www.ncbi.nlm.nih.gov/geo/

Up-regulated or higher (164):
ACTB, ACTN1, ALCAM, ALDOA, ANXA2, AP2B1, AP2S1, ARPC3, ATP1B1, ATP5F1A, ATP5F1B, ATP5F1C, AXL, BASP1, CCDC73, CCND3, CCNI, CD24, CD44, CDK4, CLTA, CLTC, COX7C, CSGALNACT1, CTBP2,
CTNNA1, CTSB, CUTA, CYB561, DCTPP1, DIPK1A, DKK1, DSTN, EEF1D, EEF1G, EEF2, EGFR, EIF3A, EIF3I, EIF3K, EIF4A1, EIF5A, ENO1, G6PD, GARS1, GLO1, GNAS, GNG12, HCG_39912, HLA-A,
HMGB1, HMGN2, HNRNPD, HSP90AA1, HSP90B1, HSPB1, HSPD1, JTB, KDELR3, KPNB1, KRT18, KRT81, KYNU, LAMP1, LAPTM4B, LASP1, LDHB, LOC728026, LRRC59, MAPK1IP1L, MCM7, MLEC, MLPH, MPRIP, MRTO4,
MT1G, MT1H, MT1HL1, MT1X, MTDH, NDUFA1, NME1, NME2, NNMT, NOP53, NPM1, NQO1, P4HB, PA2G4, PABPC1, PALLD, PARD3, PARK7, PDHA1, PRSS55, PSAP, PSMC5, PSMD1, PSMD14, PTMA,
PTMAP7, PTP4A2, PTTG1, QARS, RAB5C, RACK1, RBBP7, RNH1, RPL10A, RPL12, RPL13, RPL13A, RPL14, RPL15, RPL23, RPL28, RPL29, RPL3, RPL34, RPL37A, RPL4, RPL7, RPL8, RPL9, RPN2,
RPS10, RPS12, RPS15A, RPS16, RPS2, RPS27L, RPS3A, RPS4X, RPS8, RUVBL2, SEC11A, SFPQ, SLC25A6, SLC7A5, SNRPB, SRRM2, SRSF2, SRSF7, STAT3, TCEA1, TCP1, TIMP1, TMSB4XP8, TNPO1, TNS3,
TOMM70, TPI1, TPM1, TPT1, TRAM1, TUBA4A, TUBB4B, UBA1, UBE2L3, UBE2S, UQCRFS1, YWHAB, YWHAE, ZWINT

Down-regulated or lower (29):
RPS13, ACTB, RPS2, RPL7A, RPL23A, GAPDH, ANXA1, AKR1C2, PLIN2, FTL, CFL1, LOC402057, TUBA1C, PPIA, AKR1B1, TUBA1B, CRA, RPLP0, RPL22, RPL13A, PFN1, HMGB1, ACTG1, RPL27A, CALM2,
EEF1A1, CSTB, AKR1C1, RPS17
